CPC017 HEPG2 6H-homoharringtonine-10.0
Homo sapiens, Enrichr library LINCS L1000 Chem Pert

Set type: genes differentially expressed after treatment with a drug or compound
Resource: https://clue.io/

Up-regulated or higher (175):
KLHDC8A, HLA-C, PRKAR1A, FGF6, ANXA4, FZD8, MAP7D3, GREM2, ADCYAP1, CD44, HTRA2, AAK1, EHD2, CERS4, LOXL3, ART1, SYK, PRCP, NPHP4, MAPKBP1, KCND3, SQOR, DHRS7, BCKDK, HOMER2,
HNF4G, ITCH, DGCR11, CSTF2T, DDIT4, ERAP1, ATP2B3, DYSF, FBXW12, CHD8, ATAD3A, HDAC6, CYP39A1, HINT1, ACTB, ABLIM1, CCDC59, CREB1, ANKRD10, DGKA, UGCG, TAF1A, JPT2, ITGA2B, PRKAR1B,
CEP104, ABCA5, P4HA2, ALDOAP2, EMC7, WASHC3, CBX3, DGCR8, ADAMTS7, CEP68, PHKB, OPLAH, EPB41L2, PSMB1, ESR1, SH3BP5, KLHL21, LHCGR, TMCO1, RAD50, XPNPEP1, UBQLN2, PWP1, GUF1, SORBS3,
NPTN, AGO2, SPR, B4GALNT1, ZNF232, CAPN10, LAP3, DEGS1, RAP1GAP, TMEM63A, GUCY1B1, LPCAT4, GPR107, ACKR4, ATP11A, ELF5, ARG2, NABP1, COLQ, CYP3A7, FRY, TRAPPC3, CHI3L1, PGGT1B, ADSL,
DDX10, CARMIL1, FAM13A, KIF5C, REG1CP, FZD3, ANGPTL2, KCNK1, ATXN10, ACAP1, PGM5, ATP1A1, HGD, ABCG4, GLRA3, CDC20, AASS, CLDN7, MBNL1, CA14, GYPA, UTP14A, LSM14A, CAT, HCFC2,
CCL25, CALU, CENPF, CXCR4, EN1, APOO, OR7A5, ANXA11, PLCB3, C11orf71, CKB, GALNS, CFH, ARMC9, LAMB1, ATP6V0E2, PAN2, DKK3, AQP1, ECH1, POLR1C, HFE, EIF1AX, GART, GABRB2,
ARID5B, NUP93, FOXF1, CDC25C, PPP2R5B, CA4, COPS8, PSMA7, SLC35A1, VAPB, ARHGAP35, IFNA2, AMDHD2, SEC13, BCL10, CYP2A7, CTRL, C6orf62, HTATSF1, PPP6C, NPAS2, DDAH2, BTK, HMGN3, BCLAF1

Down-regulated or lower (132):
ABCE1, ACAA1, ACTL7A, ADAM10, AGGF1, AJAP1, AKAP13, AKT3, ALDH9A1, ALDOA, ANKRD12, APOA1, APOL3, APOL5, APPBP2, ARHGAP25, ARID3B, ASB8, ATG3, ATP5PO, ATP6V0A2, AURKA, BBLN, BFSP1, BZW1,
C5, CABP5, CACNA1I, CACNA2D1, CALR, CASK, CD320, CD40, CD81, CDC14A, CDC16, CENPC, CHKA, CIB2, CIZ1, CLEC1B, CLTA, CLTCL1, CNOT4, COBLL1, COL19A1, COL8A1, COPB2, COPS2, COPS7B,
COPS8, CRISP3, CRK, CRYBB1, CTNNA1, CWH43, DBR1, DCAF6, DHRS2, DNAJB1, DOCK6, EEF1D, EFNB1, EML3, EPAS1, EPS8L1, EPS8L2, EPX, ERAL1, ERG28, EZR, FAM135A, FAM174B, FASTKD1, FKBP1A,
FXYD7, FZD9, GABRR2, GNG12, GPR85, GRID2, GRIN1, H2BC8, HBB, HEG1, HLF, HLTF, HMGN5, HS6ST1, IDUA, IKBKE, IMPG1, IMPG2, INF2, ING1, IPPK, IQSEC3, KAZALD1, KAZN, LDAH,
MAPKAPK5-AS1, MELK, NARS1, OR10J1, OSER1, OXCT1, PATZ1, PDE4DIP, PMAIP1, PSG3, PSMC6, PUM2, RALBP1, RBM15B, REEP4, RENBP, RETREG2, RFC2, RFX5, RPL39L, RREB1, SBSPON, SPINK2, SPP1, STUM,
SUGCT, TAPBPL, TLR4, TRAP1, VCAN, XK, ZSCAN18
